# SA-1925621

Organism: Homo sapiens
Source: Enrichr library LINCS L1000 Chem Pert Consensus Sigs
Set type: genes differentially expressed after treatment with a drug or compound
Resource: https://maayanlab.cloud/sigcom-lincs/#/Download

Up-regulated or higher (247):
ABCA12, ACAT1, ADGRF5, ADGRL2, ADGRL4, ADH1B, AGTR1, ALB, AMD1, APPL2, AQP3, AREG, ATP5F1C, ATP6V0A4, ATP6V0D1, AZGP1, BEX3, BEX4, BHMT2, BTBD3, CADM1, CALML3, CALML5, CAMK2N1, CBFB,
CCDC198, CCL19, CCN2, CCNF, CCR2, CD200, CD36, CD40, CD69, CDH1, CDH19, CEACAM1, CENPN, CENPU, CHFR, CHGA, CHGB, CHRDL1, CKAP2, CLCA2, CLIC5, COBLL1, COL10A1, COL15A1, COL4A3,
CORO1C, COTL1, CRABP1, CRIP1, CRYBG1, CTSC, CWH43, CXCL12, CXCL13, CXCL14, CXCL9, CYB5R2, CYP4B1, DACH1, DCHS1, DEGS1, DHX29, DLD, DLST, DMAC2L, DST, DTL, DUT, ECHDC3, EDNRA,
EDNRB, EGFL6, ELAVL4, ELF5, ENPEP, EPB41L3, EPCAM, EPS8, ESRP1, ESRP2, F5, FABP4, FANCI, FBLN5, FBP1, FBXO11, FLNA, FLRT3, FMO1, FRZB, GAL, GALNT14, GATA3, GNAS, GNPTAB,
GPM6B, GPX3, GRB14, GREB1, GSTA1, GUCY1A1, GULP1, HACD1, HEY1, HGF, HHEX, HLA-DMA, HLA-DPA1, HLA-DQA1, HNRNPAB, HNRNPD, HNRNPM, HOXA5, HPGD, HSD11B2, HSP90B1, HSPD1, HYAL1, ID1, IGF1,
IL13RA2, INA, INAVA, INPP5F, INSM1, IRF8, ISL1, ITGA4, KAT6B, KIF23, KIF5C, KRT5, L1CAM, LAMP5, LGMN, LRP2, LUM, MACF1, MAP7, MAPRE1, MCCC1, MCF2L, MCM10, MGP, MPZL2,
MSMB, MYO1B, NDN, NEBL, NELL2, NFASC, NFIB, NID1, NME4, NNMT, NOX4, NR2F1, NR2F2, NVL, OLFM1, OLFML3, P2RY14, PAK4, PCLAF, PCLO, PCOLCE, PCOLCE2, PDIA3, PDZK1, PEG10,
PERP, PHLDA1, PLA2G15, PLCB1, PLCXD1, PLIN2, PLK1, POSTN, PRC1, PRKACB, PSMA7, PSMD6, PTER, PTGER2, PTGER3, RAB38, RAD23B, RET, REV3L, ROBO1, RRM1, S100A10, SCG3, SCGB2A2, SCNN1A,
SDC1, SEC16A, SEMA5A, SEMA6A, SERPINF1, SF3B3, SFRP1, SLC17A3, SLC25A6, SLC6A15, SLIT2, SMAD1, SMC2, SORBS1, SOX11, SPAG6, SPC25, SPINT2, SRPX, ST3GAL6, STC1, STMN2, SYT1, TACSTD2, TBC1D30,
TCIM, TEX10, TFAP2C, TFF1, TFPI2, TIMP3, TM9SF2, TMSB15A, TNC, TNFRSF21, TOP2A, TOR1A, TOX3, TRHDE, TRPS1, TXNDC9, U2AF1, UBE2C, UCP2, USP3, VCAM1, ZNF750

Down-regulated or lower (244):
ACOT9 ACSL5 ADAMTS1 ADD3 ANXA1 ANXA3 APBB2 AQP9 ARHGEF10 ASNS ASS1 ATF3 AZIN1 BCAT1 BDH2 BECN1 BHLHE41 BPGM BST2 CA11 CAMK1 CAMKK2 CAP2 CAPG CASC3
CASP2 CAV1 CCZ1B CD84 CD9 CD99 CDK2AP2 CDK7 CEMIP CFB CFD CHAC1 CHI3L1 CHMP5 CHN2 CHST15 CLCA1 CLEC5A CLU CNPY3 COG2 CRLF1 CSF3R CSGALNACT1 CSNK2A2
CSRP1 CTDSPL CTH CTNNB1 CTSS CUEDC1 CYBRD1 CYP27A1 DAD1 DDIT3 DDIT4 DEFA6 DEPP1 DIRAS3 DMBT1 DNAAF5 DNM1L EFEMP1 EFHD2 EIF1AY EIF2S3 ENC1 EPHA4 EPHB2 ERBB2
F3 FAXDC2 FBXO34 FEZ2 FGFR3 FIS1 FLOT1 FLRT2 FPR1 FSTL1 FTH1 G3BP1 GADD45B GALNT10 GATM GFAP GLUL GMPR GMPR2 GNLY GPER1 GSDMB GSDME GSTM3 GTF2IRD1
HCFC1R1 HMGN4 HOPX HSD11B1 HSPA6 HTRA1 IER5 IFI6 IFITM1 IFITM2 IFITM3 IGBP1 IGLL1 IL1RN IL7R IPO13 IRF1 ITGA10 KCNJ2 KLF13 KLF9 KLK11 KLK12 KRAS LCN2
LEF1 LEPROT LGALS1 LGALS8 LGR5 LRIG1 LSM7 LYPD1 LYRM4 LYZ MEA1 MED28 MICAL2 MKNK1 MLC1 MRPL11 MT1E MT1F MT1G MT1H MT1HL1 MT1M MT1X MT2A MTMR11
MUC4 MXI1 MYC MYL6B MYRF MZB1 NARF NBPF10 NCF2 NKG7 NPC2 NR3C1 NRIP3 NUPR1 OGT OLFM4 P4HA1 PADI2 PAX6 PDE4DIP PDGFRL PDP1 PELI2 PF4 PINK1
PLAAT4 PLBD1 PLSCR1 POLR1D POLR2I POLR2J PPP1R3C PRPS2 PRRG1 PRUNE1 PTPRCAP PXDC1 RAC2 RAMP1 RESF1 RHOBTB3 RNASE1 RPA3 RPS4Y1 S100A6 S100A8 S100A9 S100P SAT1 SERPINB1
SERPINB6 SERPINE2 SH3GL3 SIRAL2 SIRT3 SLC12A8 SLC1A3 SLC24A3 SLC39A14 SLC48A1 SLC7A11 SMYD3 SOCS1 SOD2 SORL1 SOX9 SPINK1 SPON2 SRGN STC2 STK38L STX8 SYBU TBCB TGIF1
TIMM22 TIPARP TMBIM1 TMEM147 TNFAIP2 TNFSF10 TPGS2 TRIP6 TSC22D3 TSKU TSPAN5 TSPO TXNIP VTCN1 WWC3 XAF1 ZBED2 ZIC1 ZNF12
